Gene set: CDK10 knockdown 96h A549
Species: Homo sapiens
Database: Enrichr library L1000 Kinase and GPCR Perturbations
Set type: genes differentially expressed after knockdown, knockout, mutation or overexpression of the named gene
Resource: https://clue.io/

Up-regulated or higher (300):
ABCD1, ACAA2, ACADM, ACOX3, ACTR8, ADAM30, ADGRB1, AKAP13, ALDH1B1, ALOX12P2, ANKRA2, ANKRD26, APBA1, ASIC4, ASMTL-AS1, ASPM, ATF3, AVPR2, B3GALT2, B4GALT1, BARX1, BIRC3, BSPRY, BTN2A3P, C8B,
CACNA1F, CACNA1G, CACNG3, CACNG5, CATSPERG, CCDC121, CCNK, CDADC1, CDKL5, CDX1, CER1, CETN1, CHAT, CHRM4, CLDN7, CLK3, CMKLR2, CNTFR, COL4A6, COQ9, CPLANE2, CREBL2, CRKL, CRTAC1, CRYBG2,
CRYGA, CSNK1E, CST8, CTLA4, CYP2U1, DCAKD, DEPDC5, DGCR6L, DIO2, DLGAP4, DNAJA2, DNAJC28, DOK2, DOK3, DRD3, DTX3, ECE1, ECSIT, EFNB1, EHF, EIF5B, EMX1, EPHA1, EPM2A, ERN1,
ESRRB, EXD3, EXOC2, EXTL1, FAM30A, FANCE, FBLN2, FGF16, FGF23, FGFR1, FGFR2, FLT3, FOXL1, FRMPD4, FZD8, GAB1, GABRR1, GAPDHS, GATA6, GCM1, GCNT1, GFRA2, GGTLC2, GH2, GJC2,
GNRH2, GPR27, GRIN2A, GUCY1B2, GUK1, H2BC11, H3-4, HABP4, HADHB, HCG9, HHLA1, HOXA6, HOXB1, HS6ST1, HSD11B2, HSPG2, HTR2C, IFNA21, IFNA4, IL21R, IL2RA, IMPG2, INSRR, IRAK3, ITPKA,
JAK3, JCAD, KAT2A, KCNB2, KCNJ14, KCNQ1DN, KIF1A, KIRREL1, KLF13, KRTAP5-9, LAMB4, LGALS13, LOC100130741, LOC100506935, LOC257152, LOC440792, LOX, LPL, LTF, LUZP1, MAP3K13, MAPKAPK5-AS1, MAS1, MASP1, MATN1,
MCAM, MCF2L-AS1, MEAF6, MIER2, MLN, MOSPD2, MRAS, MRPL41, MTMR8, MTSS2, MUS81, MYLK3, NCS1, NECTIN1, NEUROD6, NHLH1, NOX1, NPAP1, NPY4R, NR6A1, NT5DC3, NXN, OMD, OR10C1, OR10J1,
OR2F1, OR2H2, OR3A1, OR3A2, OR7E19P, OSBPL7, OXCT2, PACRG, PAK3, PARP11, PAX1, PCOLCE2, PDC, PDE7B, PDGFB, PDX1, PI4KA, PIGZ, PIK3C3, PIK3CD, PLA2G2E, PLAC1, PLEKHB1, PLEKHG6, PLEKHO2,
POU6F2, PPIL2, PPP1R16B, PROP1, PRR15L, PRX, PSG1, PTPN21, RAD50, RAI1, RALYL, RAPGEF4, RARA, RASAL1, RASSF8, RAX, RBBP9, RECQL, RFX3, RGS6, RMC1, RNF24, ROS1, RPL35A, RPL7,
RSPH14, RSRP1, RYR3, SCN2B, SELL, SEMA6A, SERPINI2, SF3B1, SH3GL2, SIX6, SLAMF1, SLAMF8, SLC10A2, SLC19A4P, SLC28A2, SLC39A2, SNN, SNX13, SP100, SPAG11A, SPINK4, SPMAP2, SPRED2, SRC, SSPN,
ST3GAL2, ST7L, ST8SIA3, STX6, STYXL1, TAC3, TACR1, TAF1C, TBC1D22B, TBC1D2B, TBC1D30, TBCA, TBX1, TCEAL4, TDRD1, TEX15, TF, THRB, TIAM1, TIMM50, TMPRSS6, TNFAIP3, TNFSF11, TNFSF18, TNS4,
TP53BP2, TRAPPC13, TRBV10-2, TRIM23, TRIP11, TSPAN2, TUB, UCP1, URB1, VPS45, ZBTB43, ZBTB7B, ZFHX2, ZIM2, ZNF154, ZNF214, ZNF225, ZNF334, ZNF335, ZNF345, ZNF586, ZNF614, ZNF682, ZNF771, ZNF835

Down-regulated or lower (300):
ABCB9, ACSM3, ADGRF1, ADH6, AGFG1, AKAP4, ANGEL2, ANKMY1, ANXA4, AOX1, APBB1, ARHGAP15, ARL6IP4, ARMC8, ATG101, ATP2B1, AZI2, BAZ2A, BIRC5, BTBD2, BUB1, C1orf174, CALR, CASC3, CASKIN2,
CC2D2B, CCDC9, CCP110, CDC23, CDC25B, CDC6, CDKN2D, CENPA, CENPI, CHD3, CHMP7, CHRD, CHTOP, CKAP2, CLTB, CMTR1, CNOT9, COX8A, CPA2, CPAP, CPEB3, CRTC3, CSRP1, CSTF1, CUTC,
CYB5A, CYLC1, CYP2C18, CYP3A7, DDC, DEAF1, DEGS1, DENND4B, DEPDC1, DNALI1, DTYMK, ECI2, ELF2, EMID1, ENOX2, ENTPD2, EPN1, EYA4, FAIM2, FAM3A, FASTK, FBXO21, FBXO7, FCN2, FJX1,
FLOT2, FOXM1, FRG1, FTL, FUZ, G6PD, GABARAP, GANAB, GATA1, GDE1, GDF15, GMEB2, GMPPA, GMPS, GNG12, GORASP2, GPA33, GPATCH3, GPBP1L1, GPRIN2, GTF2E2, GTPBP3, GTSE1, H1-10, H2AZ1,
H4C13, H4C5, HABP2, HAGH, HAUS3, HAX1, HDAC3, HDAC7, HIF1A, HMG20B, HSPB1, IFNAR2, IGFALS, INPP5J, IPCEF1, ITGAE, KBTBD4, KCNC2, KIF20B, KPNA2, KRR1, KYAT1, LAMP3, LHPP, LIMD1,
LOC399904, LORICRIN, LPA, LPCAT1, LSM4, LYZL6, MAD2L1, MADD, MALT1, MAP2K2, MAP3K12, MAP7D3, MAPT, MCM10, MECR, METTL13, MLST8, MRM1, MRPL24, MRPS31, MRPS34, MRPS7, MSL2, MYOD1, NABP2,
NCAPG2, NDUFA8, NDUFAF3, NDUFAF5, NGDN, NME1, NOC2L, NOL11, NPR1, NRCAM, NT5E, NUBPL, NUDC, NUP155, NUP188, OAZ1, OAZ2, OGG1, OR7E156P, ORC5, PAK6, PANK4, PARD3, PARP12, PAX9,
PCBD1, PCBP3, PCOLCE, PEX11A, PHB2, PKN1, PMP22, PMS2P3, PNLIP, POLR3F, POLR3G, PON3, POU3F2, PPAN, PPIC, PPIH, PPIP5K1, PPP1R14B, PPP4R1, PRKAA1, PRKAG1, PRKAR2A, PRKRA, PRRG2, PRRG4,
PSAP, PSIP1, PSMB6, PSMC3IP, PSME2, PSME4, PTMS, PXMP4, QPCTL, RAB1A, RAD51C, RAD54B, RASSF7, RBMX2, REPIN1, REPS1, RETREG3, RFC3, RMI1, RPL27, RPL39, RPN1, RPS3, RRP15, RSAD1,
S100PBP, SAC3D1, SARAF, SART3, SCAF11, SCD5, SCML2, SENP3, SETD4, SF3B2, SF3B3, SHBG, SIRAL2, SKIC2, SKIC8, SKP2, SLC13A2, SLC18A3, SLC25A38, SMG7, SMO, SMPD2, SMURF1, SNRNP35, SP3,
SPR, SPRR2C, SQSTM1, SRSF10, STEEP1, STK11, STX2, STXBP1, SYNRG, TAF12, TBC1D10B, TBXAS1, TFPI2, TGFBI, THADA, TIMELESS, TINF2, TJP1, TMEM212, TMEM222, TMEM94, TNFSF13, TNPO3, TOMM22, TP53TG5,
TRIM66, TRIP13, TRMT112, TXNL4B, TYK2, TYW2, UBA7, USP19, USP7, UTP18, VPS26C, VRK3, WDCP, WIPF2, YARS2, YBX3, YOD1, YY1AP1, ZDHHC3, ZFP64, ZGPAT, ZMYM5, ZMYND10, ZNF484, ZSCAN32
